# ctnnb1 19652203 myeloma lof human gpl570 gds3578 (part 2 of 3)

Organism: Homo sapiens
Source: Enrichr library TF-LOF Expression from GEO
Set type: genes differentially expressed after knockdown, knockout, mutation or overexpression of the named gene
Resource: http://www.ncbi.nlm.nih.gov/geo/

Up-regulated or higher, continued:
SLC8A1, AK026905, LOC100507111, CCIN, RABL6, KRI1, AK025047, NETO2, SLC33A2, HS6ST2, TRIM39-RPP21, 241798_AT, DPPA2, LOC81691, JAG1, RELB, LOC100130278, CDK11A, AU147518, MEA1, DUT, 244827_AT, PSG9, AW193603, GFER,
GLDC, PSMG2, AHRR, CC2D1A, ZNF592, FLOT1, TMEM255B, LMO3, FERMT1, LOC100288618, POU2F2, SAMHD1, AVEN, PPP1CA, PTPN4, ORC6, ATP2A3, BF433474, LOC100507410, CANX, KLF15, BZW1, SLC38A10, MCTP2, NAP1L5,
KCNH1, BZW2, AK096687, HLA-DRA, ZIC1, LOC145845, RBFA, 1561347_A_AT, RPL15, TRIQK, FOXA1, AKR1E2, CALCOCO1, AK026259, TTTY15, FBXW7, ELAPOR1, INTS1, MICAL2, TAF15, OR4D1, LOC100134445, RGPD6, RPIA, MGST1,
LOC100506591, PGCKA1, PIGP, MOB3A, RPL13P5, MR1, MAFK, AL049355, EIF4G1, CCDC167, SEC14L2, RPAP2, HMGCS1, IGF2BP3, AA502999, MBTD1, AI653013, SMARCA4, AI147392, HRH4, FER1L4, AI912163, GTPBP2, BF939092, UQCC5,
ST3GAL4, PRKAB2, XRCC6, KLF1, LAIR1, BF514993, 240801_AT, HERPUD1, WDPCP, LBR, ASMTL-AS1, NIPAL1, SASS6, PABPC1L, HOOK2, NSMCE3, HLA-DMA, MAPT, MAN1B1, PACS1, ABCA7, EID1, SNHG10, WEE1, AW274240,
PILRB, SLC25A5, MRS2, TRIM14, OGA, PI4KAP1, SRBD1, FAM199X, NARS1, BF110534, ESPL1, LINC00700, EXOC3-AS1, SAPCD2, PTEN, SORT1, H2BW2, PARM1, SIMC1, GPR107, GZMM, ASB13, SCIN, PLEKHA7, LOC100287017,
KIF20A, BTF3P13, SKAP1, 236242_AT, GLUL, AK022113, NMRK1, PMS2P6, HYKK, AI345995, AK092083, LOC100132249, SPTSSA, RBX1, CCL5, TIPARP, PRPF38B, NOC3L, LAMA5, NUP160, ZYG11B, ATR, AL832818, ZBTB2, LOC284632,
241223_X_AT, CLTB, NDUFS6, AI655467, 240829_AT, AURKA, KRT36, KIF18A, BTF3, TMED5, BF508014, IDH2, C1QTNF12, AP1S3, AJ431618, YIPF6, PDIA6, 242333_AT, C14394, RAB8B, OBSL1, AU144676, TTF2, AK024517, SH3KBP1,
HOMER3, ATF2, MCAM, ZNF217, NEU3, PLIN2, ARV1, CENPK, PHF7, FKBP8, ZPBP2, PGP, ASXL2, GTF2A1, MPHOSPH10, HLA-DRB1, HPGD, PANX2, ANKRD19P, CYP2E1, ZNF664, RAD54L, 220467_AT, LOC100130264, TM7SF2,
PGM2L1, AMZ2P1, EME1, NPCDR1, AL831906, SRSF6, SPEN-AS1, MICOS10, CHLSN, AA916835, IDI1, C1orf216, STAP2, DERL3, AA699656, BUB3, AW885748, SLC7A7, ITPRID2, FKBPL, TM9SF3, AL049979, HAT1, GEMIN6, AI142126,
ZNF174, TMEM17, POMC, 231827_AT, NUP155, PPRC1, SH2B1, MRPS25, HNRNPC, PCP4, SMIM12, IGFBP3, NDOR1, RASSF4, GLRX, FHOD1, MUM1, NDUFS8, CPNE5, PRRG2, ZMAT2, DHX37, NSMAF, ERI3, CR2,
PLEK, ZNG1A, MRPL18, HEATR1, TPX2, BC031025, MIS18A, 217352_AT, ZNF740, GARNL3, PEA15, SH3BP2, LRRC40, TRANK1, PATL1, OSBP2, PHEX, KPNB1, PACRG, SELENOK, NUDT9, 230299_S_AT, LOC100506963, LINC00939, TMEM129,
UPF3A, KYNU, AK026273, PDXDC2P, AW665733, CHKB, PODN, LOC100506676, CACNA1E, MAPRE3, AF251048, USP24, 230460_AT, EPS15, PRO1880, CCDC18, HIBCH, ADAMTS12, C19orf73, COMMD6, SMIM3, HMGN5, MSL1, PHF20, LSP1,
MORC3, T71269, 240536_AT, 1565875_AT, UBE4B, PSIP1, CEACAM3, 242526_AT, MTBP, XPO1, ATG2B, GAS2L1, LINC00330, ERO1A, 238733_AT, MST1L, AW390231, KMT2C, AK023839, UBE2I, CERS5, LOC728026, AA416756, BC034930, MIB2,
BAIAP3, FBLN2, AQP3, LOC100507670, PLIN5, MGC4859, AW362945, CAPZA1, RPL35, DCBLD2, ACTG1, AL080232, AL833482, AL042660, SLC16A10, AA766458, TERF2, PSME3IP1, AI130690, SLC67A1, LOC439938, AF085902, ATP2B4, BF438300, PRMT8,
NUDC, RIPK2, TMEM45A, AL137625, LOC340085, VLDLR, RNF216, FGF18, FLJ44342, MRPS27, AJ012680, NCBP1, AF088052, RALGPS1, MRPL50, PHB1, SUSD3, NCF4, LRPAP1, ATAD3A, LINC00682, NOP56, BC035187, TPI1, PDLIM3,
AU148274, AA780679, RAB15, QRSL1, TSSK3, HYPK, PAPPA, NLRP7, PNN, PSMA7, CSF2, XPO5, RHOBTB3, HCN2, PUF60, VPS26C, ZKSCAN1, SPEF2, CIB2, 243081_AT, POLR1H, ATP5ME, AL040360, POMT1, LOC100859930,
TPM3, ANKRD39, TYMS, LINC01138, NDUFAB1, AA938663, MCU, PPIC, ANKRD11, IRF2BP2, CTDSPL2, CMBL, PGF, PPP4R1L, TTC38, SMOC2, TMEM154, 241686_X_AT, LMNA, AF339764, BCLAF3, BCAN, AI820801, COPE, ZNF862,
TRADD, ABTB1, AA398756, AL833091, MYDGF, SNRPA1, PITHD1, RBSN, GPKOW, PARP6, WDR75, BC034818, EML2, AW297257, DDIT3, AF054830, U03115, 217115_AT, ACVR1, AI292073, TAF5, TLR9, CNST, PACC1, AI651786,
MRPL47, AI953914, LOC692247, ZNF33B, AFG2B, UTP18, LAGE3, MYLIP, KCNIP4, AW071789, STAT1, AI125824, TAF6L, SUMF2, NOL6, PSMA6, AW207582, NAIP, CIITA, UBAP1L, ZNF282, DCAF5, PDE4C, MAMLD1, BOLA2B,
PELI2, GOLGA8B, GLYR1, MUC4, KLHL6, AF383948, N23258, YIPF3, TXNDC15, TRPM7, BC017995, BF841212, COX7A2L, BC031013, AF130065, BEX5, TPCN1, PRPF8, DCAF1, DOCK10, TMEM160, BC037343, RBM33, ZNF821, AK022277,
EIF4E3, REEP4, AK026485, AA778747, LOC100506354, AW973834, BF244402, AF161340, AUTS2, N25555, MRPL3, AL512745, IL10RA, FXR2, J02963, T26531, CST6, BC002534, SCN10A, PCED1B-AS1, AW269743, GTF2H2B, RBM42, SF3B3, AL049251,
SKP2, NPL, BF512871, FN1, 233922_AT, FCSK, AF116715, HPRT1, NXT2, EMP2, MRPS28, TMEM140, LOC400752, AI821726, POLE, C1orf105, C1QTNF5, BC022568, MS4A1, PXYLP1, RBCK1, 240478_AT, ZDHHC21, IL6ST, SERINC5,
PDE11A, CRH, PLEKHM2, DPY19L1, AI827550, BTG1, SFTPB, RBM24, 228275_AT, GSTO2, TIMM50, NF2, SLC6A2, TIMP2, SMC4, LOC150776, H3P6, CDC20, 241654_AT, 227432_S_AT, KIZ, TMX1, ZIK1, SZRD1, CCDC85C,
TCP11L1, JSRP1, N4BP2, RSL1D1, TCF4, LOC728485, GIT2, STX3, C6orf47, NCR2, SSBP2, TRIB3, EFHB, NEO1, STK4, GATAD1, SGK1, AA211369, NIPA2, DGUOK, H4C11, BC033144, AL833846, ERAP1, BC009735,
BF433962, SDHAF1, RAN, AK098337, AK023752, PNRC2, AW025980, ZNF232, AW090199, AF339802, 240443_AT, BF001177, CRYZL1, AW451107, SERPINB4, ATL3, TNKS2, PHLDB1, PDE4B, SPG21, HNMT, GTSE1, FIG4, AKT2, OXR1,
H79994, MRGBP, SLC66A2, RNF139, RPS3, 242675_X_AT, FAAP100, RAB35, RNF19A, PTK2B, DR1, FLT1, TTLL10, TGIF2LY, AI424786, TPRG1L, ECHDC1, CCDC74B, RNF10, LOC642852, NDUFB2, LAMA3, FMNL3, LAMA4, ASH2L,
MAZ, DDIT4, MAP2K3, AK025317, PI4KB, LOC402160, HNRNPDL, GCHFR, AKT1, ACLY, BAIAP2L1, RASIP1, RRP7A, C1QBP, BF110792, HLA-DRB5, ADAM28, ZNF544, RDM1, KNG1, PBXIP1, ALKBH5, SF3B4, AGBL5, MYO5B,
GOLM2, H2AC13, CENPQ, CCL23, RNF207, FMN1, AU144887, ORMDL2, PCSK6, WDR45, ZNF214, AI820854, PSMA8, PAH, AK026269, LINC00917, BC041999, TESPA1, LOC100509011, SLC18B1, SAMTOR, LOC100505711, 1566138_AT, 241660_AT, SNRNP70,
PTER, PIGY, 242424_AT, CMAS, RPAIN, MRPL35, PABPC1, LAYN, GAPDH, BCAT1, EIF5B, NUP35, MCM4, TAOK1, MND1, ZFP90, TP53INP2, MLEC, CCZ1B, ZNF117, SQSTM1, TUBA4A, C8orf44, ACTMAP, RRM2,
CTDSP2, IKBKE, YWHAG, ETS1, ANP32A-IT1, SKA2, ALOX15, PGGHG, AA033699, AIM2, ZEB1-AS1, AW292765, NPAS2, AI371550, PGAP1, CEP250, BAZ1B, ABHD17A, CD38, EED, AV651000, CDC42SE1, LIN52, DNMT3A, LOC728392,
TAMM41, CKAP5, HIP1R, BEND3, LYPD4, TRAF3, IVD, RPE, B3GALNT2, SEPTIN7P2, SPATS2L, DTX3L, 217364_X_AT, AI681312, PDGFB, AF090893, TAP2, CCNE1, TRMT2B, LMOD1, AW301002, AASDH, TM2D3, AI015296, AW271958,
PGAM1, CSRP1, MMD, KRT7, LIMK1, LIN7B, TANGO2, TRPM8, C17orf58, STRBP, RPS21, PASK, TPM4, AHSG, BE348404, ATP11C, SEMA6B, THUMPD1, COA6, SEL1L, MIMS2, HSPD1, FANCM, AL157463, IGF1,
CACNB3, MAP4K3, PEX7, BG485129, ABHD13, LOC286161, PRKCA, B3GNT9, RHOQ, RSRC1, PIK3R2, TPT1P8, PCMTD1, KLHL5, PPP1R15B, FCMR, PPP3CC, CAMP, 228620_AT, 243442_X_AT, WWOX, ATP5MC3, MCF2L, PYROXD2, FUOM,
BG721022, AI459554, COX5B, AI131035, BORCS6, WWC2, SUGP2, CHRNA1, APPL2, PNPLA6, AI694720, AW979272, CAPN3, HLA-B, PDP2, ELP6, AK024819, C4orf46, XIAP, CAPRIN1, PYCR3, SHC1, MSH2, NDFIP2, TRPM3,
TRAC, 238894_AT, RNF123, GGT2P, MRRF, EIF3J, AI963959, ALB, AK025253, ANKS6, CST2, ATAT1, AA938184, BCCIP, ACSL5, PSMA1, GUCD1, RCBTB2, BC033528, RSL24D1, CA1, GSDME, BG718722, LOC100507214, RBM8A,
LOC100507062, SLU7, AK021611, 235985_AT, CASP6, IFT38, PLCL2, SLC25A25, MINK1, CENATAC, RAB11FIP5, AI024432, TCEA1, PANK2, H3C11, AKAP17A, AF241217, TRAF3IP2-AS1, CYFIP1, MBOAT2, VSIR, LOC100130452, BF847120, MPP7, HADH,
MTFR2, SEPHS1, LEF1, FANCE, MERTK, AW139103, SERPINB13, KCNRG, ZNF268, NKIRAS2, AA436887, PTP4A2, NCAPD2, NT5E, SLC2A14, LOC100505515, RHPN1, HERPUD2, SLC25A6, CITED2, RBFOX2, TRNAU1AP, IBTK, PHACTR4, ARFGEF3,
CYP39A1, TMED4, PARP14, GSTM1, RPA3, RENBP, HOOK1, ARHGAP24, INTS15, AA745978, DLAT, CCNL2, TMEM200A, RGS12, DENND4C, CAMSAP2, AI535737, MCEE, DKFZP586B0319, MZF1, ENSA, GCN1, TDRD1, DACT3, 244312_AT,
ARSA, PHF24, COMMD1, AU146027, N27515, SMAD3, SPNS1, 241932_AT, N22316, SUPV3L1, SPRR2G, TUBGCP3, Z39557, RPL12, LIMK2, OR6B1, DNAJC3, PTGS1, LPXN, NDUFB4, NDUFB1, LOC647070, CRIPT, MYO1A, SMG7,
210679_X_AT, CDCA5, GDF15, SDHC, TFG, RCC1, LOC731779, BC033344, SLC27A4, APOBEC3B, MRPS10, AW517148, ZNF581, INTS7, AA699673, FBXO2, ZNF425, AA777270, BC029450, AI955765, IGLV6-57, NCF2, NICOL1, 216225_AT, TMEM150A,
TOMM20, COL27A1, ZNF736, 242357_X_AT, TAFAZZIN, SIRT6, ZMYND8, EVI2B, NGEF, MXD1, TRAF1, LOC440983, TRAPPC10, AW293033, LMO4, ZNF541, LOC100131564, CENPI, W02209, TOM1L2, PLK4, PCED1B, 235947_AT, LOC642236, KLHDC9,
GPR108, AK024599, LOC100505835, IVNS1ABP, RWDD1, AU146391, AI939594, 244022_AT, APC, E2F8, SPIN4, COPZ1, TNK1, ULK3, MFN1, DNASE1, NFRKB, 220396_AT, MAP2K5, FAM20C, SECISBP2L, AK026853, CHL1, EIF2AK4, FYTTD1,
RGMB, NUP50, R24061, IL4I1, CASKIN2, MRPS22, PCSK7, LOC284648, BE865517, PECR, NUCKS1, ALDH6A1, CRACR2A, GADD45GIP1, BC023608, USP22, DTX3, GBP3, U61087, ENAH, HSF4, HEMK2, KIR2DS2, RNF125, BE501549,
AK024921, LEFTY2, LOC100996342, SRGAP3, RPS8, IPO11, HDAC11, PIK3C2A, LOC100507164, HMGN2, AA705396, NAT10, MPRIP, NFKB2, KARS1, HNRNPA1P27, DST, LOC150577, CHCHD7, CFAP95-DT, RPL9, ATP5PB, SMYD2, MED28, AF090942,
AI733395, ATP2B3, SPATA42, SLC25A20, PARD3B, 240630_AT, BF435438, WTAP, MOSPD3, LLGL2, AI064690, ATP6V0D1, AFG2A, ASPH, AI612095, AI684971, BF433826, ATP5PO, AW029203, LAMP2, UPF2, PHF11, PDCD6, MRPS18C, ALOX5AP,
MRPL51, TOP3A, AW627953, AMPD3, C6orf163, RPS2, CHAF1A, SGPP1, SCAF11, SFXN2, MTTP, RGS3, LOC100507246, MIR17HG, LOC339593, MTDH, RGL1, CSPP1, SEC31A, 242423_X_AT, S73614, AIMP2, ANTXR2, SEC61B, CYP2U1,
244197_X_AT, CBX2, GNPDA2, KPNA4, CXXC5, MZT1, RARA, LOC100506476, POLR2H, SLC30A7, BPTF, CNNM4, BCL2, U2AF1L4, AJ296370, PDP1, AV700338, AV726646, PERP, CSMD2, HLA-DRB4, AA760738, 236788_AT, EIF3J-DT, FASTKD1,
AW963634, PKM, SLC12A2-DT, HSPA9, YWHAE, NOP58, TUBA3C, ACTR1A, CHMP1B, UFM1, LINC00563, ARL6IP1, 228643_AT, GPATCH11, GFM1, P3H2, DTYMK, GNRHR, PTPN7, AL110135, ORC1, AI423933, GAS2L3, C12orf43, LOC283693,
R00975, BUB1B, LOC100507153, GLMN, LOC283075, SNX18, RCOR2, UGT2B4, ZNF830, ANKRD6, MAP7D1, COX5A, 217347_AT, ZNF274, DONSON, BC029914, 228156_AT, GPR157, 236199_AT, AU147291, RACGAP1, RPS28, PPP2R1A, BRI3BP, AA758732,
CHRNA5, OGG1, SBNO1, MASP2, LOC643406, CCDC15, RBMY3AP, AI280328, IFT25, ORAI3, MRPL28, AI671903, TFB2M, ISYNA1, CHD9, RTBDN, DRC8, SF3A3, AF130102, MSH3, AI084064, SLC27A2, FKBP4, PYGB, BTN2A2,
AF334590, GZF1, ANXA2P2, DPAGT1, LOC729570, KLHL20, PDE7A, NDRG1, TACC1, ARID3B, TMEM37, CISD2, 1559515_AT, ADCY1, SATB1, AK024681, BUB1, 240165_AT, APEX2, TPCN2, SENP3, SLCO4A1, KIFC2, PIK3CD, AK024881,
TUFT1, TMEM144, AI973085, AA489041, TLR5, ZFPL1, AK022428, NDUFB6, CDC5L, DPYSL4, ZDHHC11, GNS, GINM1, PRR3, AA233885, WHRN, CEP41, TFB1M, BC042005, AP5S1, DNAJC10, LINC00958, FYRD1, NOP16, PSG3,
LOC100510626, SLC25A37, CLCN7, CRIP1, AI631993, AL833423, PSPC1, RTF2, AA694187, SNRPC, MAP9, TFE3, HIVEP2, BF056209, AF274934, MCHR1, ARHGAP21, 217679_X_AT, BRD2, AW205685, SELENOS, ZNF215, AI243098, TMEM14A, GGCX,
ST6GALNAC2, RIT1, RPS3A, AW973791, TF, PUSL1, ZNF652, SREK1, GBA2, T79942, LOC100129069, POLR1E, TNNI3, WDFY1, LOC100130815, LDLRAD4, LINC00869, AI374756, RYR1, KRT1, UBE2T, SPON1, NEK3, UBFD1, NEK6,
BF028225, 226827_AT, LOC100506860, MARS1, EOLA2-DT, AI032582, C11orf24, POGLUT1, CXCL16, PAPPA2, NFIL3, POLQ, CFAP96, PARP8, JUN, RPL41, LUC7L3, PCLAF, FCHSD1, AF147438, HSD17B1, LIMD1, EYA3, EXOG, LY6G6C,
FZD4, 241632_X_AT, GART, TDH, EIF3B, FBXO44, AI023333, DUSP4, TNFRSF10A-DT, 239600_AT, HUS1, ADORA1, 242751_AT, BF196060, ZNF254, KLF12, SELENOM, ZNF559, ABHD6, LOC100506902, PRR11, AW084125, THAP6, AK026286, 216562_AT,
RPL34, PHKB, PIGR, KLHL24, PAICS, SLC38A1, SET, PVRIG, GPI, SLC16A7, OFD1, FUNDC2, ATXN7L1, POLR2L, 224989_AT, COL4A4, DNAJC21, AI355441, GIMAP8, EIF1AD, AW450549, PIK3CG, AW237316, HPX, MCEMP1,
B4GALT6, PDIA3, TXNL4B, AI285970, DDHD2, SALL4, AA748613, AU147017, EMC1, GBP5, TRPT1, SC5D, EVI5, WNT3, KIF5A, DLEU1, T99553, 207755_AT, BF478154, AI198906, TLE4, HK1, ATP2B1-AS1, AW027331, STK24,
GABRA6, FCRL5, YRDC, AU144961, MSANTD2, AA261919, ZC3H4, PDGFRA, EIF3L, DYNC1LI1, 238183_AT, KMT5B, AU147174, RFPL2, AK023774, HMGN4, LOC349160, 237424_AT, MT2A, RABGGTA, MT1X, LYRM1, PDPR, AW450675, 236494_X_AT,
FRA10AC1, HACD4, BBS2, RNASEH2C, CCDC174, LSM6, USP34, HLF, RGS16, EXOSC7, AI023339, N64578, LYPD6, MEF2A, YWHAH, KLF11, LOC728730, GAS6, SEC23IP, BC033557, PRMT5, CHTF18, ACAD8, P2RY8, ZDHHC8,
TTC28, NTHL1, PRKAG2, MCM5, RILPL2, RFX3, MRPL9, MRPL30, TRABD, BF511409, 1561181_AT, 208421_AT, ZNF48, SERPINI1, AI808192, DNASE1L1, MARCHF10, LOC202181, ORC5, TTK, HBS1L, HSPA5, TMEM183BP, PDE6C, RASA2,
NUCB1, MAP4, CLEC12A, IDH1, CYFIP2, AA620642, UGGT2, EMILIN3, TUBA3D, RMI1, AK025148, LOC401320, MRPS14, GMPS, PLB1, TOMM5, AI820991, CC2D2B, CCKBR, ANKDD1A, CIMIP2A, AKT3, AF116627, AL833462, ARPC5,
ADPGK, AL833224, TARS3, SUN2, UBL5, SLC66A3, PIGC, C11orf71, PLAC8L1, CENPL, AU144815, AL355730, MED31, ZKSCAN7, LRP8, ATP5F1A, METTL16, ELF2, LDHA, GLE1, PIK3IP1, AK022801, EXO1, LOC389834, CYSLTR1,
ZFP91-CNTF, PRCP, CDS1, FADS1, ID2B, AI917494, HNRNPR, RRP1B, SIN3B, SLC17A5, TBC1D27P, AL137541, HPS5, SPEN, PTPA, AV661514, NAMPT, 220856_X_AT, ERI1, TDRKH, 231086_AT, AK026816, 242827_X_AT, ENDOV, NTAN1,
CLDN12, AA732944, TNFRSF13B, DBF4B, BF437470, MAN2B1, BC034314, TDP1, TRIM38, WASH3P, PRKCQ, SRRM1, LOC100506238, CHRNA6, SBDSP1, CCT5, AI808306, PDPN, ILF3, MDS2, FGD4, BECN1, TBC1D3H, LSR, IER5,
MLLT1, CLYBL, RFNG, ZNF823, APOA1, AV735587, SLC35A2, COQ10A, TK2, 230410_AT, OGT, EIF4A3, LOC100506748, GPN3, ZC4H2, AI796536, VPS50, PRKD2, AL037888, SLC38A2, AI688631, AL137616, ARRDC1-AS1, PCSK5, GGT7,
RHNO1, AL117506, DOCK9, AL049991, SLC25A39, ARL8A, CSNK1E, YTHDC1, AF130074, GPBP1L1, NPEPL1, CDKN3, SSR2, BE645154, SNX27, AV702101, AK098294, CPSF3, PNPLA2, SMIM20, R61857, HAUS6, TSPYL1, UBE2J1, CKAP2,
BC028185, CIC, BC033401, LHX9, GNPNAT1, ROPN1L, POLR2F, NAGLU, WDR45B, NUP58, AL137427, SOCS7, BC006120, SAR1A, AA327293, HMGXB3, BCL2L11, PSMB5, RAE1, ACAD9, MSI2, SETP4, RPL22, SAMD5, LIN7C,
PCED1A, SETD7, IMPACT, STX2, CARF, HGH1, SFXN1, AF070538, 213561_AT, CHCHD2, MVK, EFTUD2, LCNL1, KCNH6, PROX1, AI797163, ADA2, AU151864, FNIP1, TMED7-TICAM2, AMZ2, 242863_AT, CFAP68, FOXO3, ASAH1,
CTSA, SESN2, COG5, AI341258, PFAS, MTCL3, EHD3, CRY2, GPAT3, GOLGA4, SEC22C, PRKD3, SORBS2, KLHDC7B, AW015319, MED7, COA1, MTREX, CD44, RNF34, LOC254128, BC041363, LINC00673, CUL9, C16orf78,
P2RX7, 240324_AT, ANAPC7, HPS4, TMEM119, TBCEL, CD74, EVL, DLEU2, ANAPC16, ACER3, TTLL1, CELF3, HSPA14, C11orf68, SLC29A1, POLE2, SELENOP, KRT82, FXYD2, AW450991, ACTR10, ZNF546, CD53, ISG15,
KCTD12, MAST4, DDX11, CYCS, ZNF678, SELENOT, NF1, CALB1, AW296303, LINC02145, TXNDC17, AW444881, RPUSD4, BF061543, UBC, IQGAP3, YPEL5, SLC19A1, DUSP28, DSTYK, PRPF4, NOP53, C6orf89, STEAP4, OR13C4,
E2F2, ZXDC, NPC2, AI921882, AK022686, FGF14-AS2, YWHAQ, R37337, NEDD1, AI681888, SAC3D1, ALKBH7, FLCN, ANAPC11, AI978754, SERF1B, BF062694, RORC, TCIM, CHD7, U55185, 239539_AT, IFFO1, PCSK1N, PARD6A,
PSME1, TMTC1, AA781404, MSL2, AI821085, BE466139, PLCXD2, OR1J4, STN1, SIT1, ATP6AP1, JAK2, PRPF38A, CORO1A, TMF1, PHOSPHO2, STAT4, TTTY4C, 241303_X_AT, LHPP, WDR3, ABHD12, AA430150, POLR3GL, LMO7,
UNC13A, RHBDD1, KLF16, AK021700, RPS19, AU152069, ZNF160, 234372_AT, MAP1S, IGHV1-69, OLMALINC, SEMA6A, 220877_AT, INSL3, AA572726, NYAP2, NR1H4, TMEM208, SMAD1, NABP2, LINC00937, SECISBP2, ROMO1, NUP62, SAFB2,
VCF2, MGLL, CNOT9, HSPA1A, LOC100129961, AF086554, PPIE, RPLP2, RAB33A, CIDEB, SLC30A8, TGOLN2, CYB561A3, LOC147004, CD63, RNF24, AW978721, FAM174A, TAGAP, 243751_AT, RPL24, GAB2, FGD2, ASCC3, SLFN5,
HNRNPH3, TKT, TSFM, PSMB6, EPC1, AUH, EFR3B, LINC00494, AI055865, AI475033, MICALL1, PRLR, MIEF2, USP5, IQSEC3, SUB1, ZC3HC1, ACADVL, LOC100505650, NCAPH2, GPATCH4, AI057238, AK021812, LOC100288507, AA833902,
AW970002, TTC9C, POU2F1, TMED2, 242888_AT, BLTP1, PIK3C3, AW152166, NUP98, PROX1-AS1, ZFP14, AI247368, BE670536, UBE2G2, 243377_AT, THBS3, NCF1C, KRCC1, CENPU, TBCB, UEVLD, ALOXE3, AI378282, TARS1, SNRPB,
CCNB2, TRMT5, TATDN2, CSNK1G3, BF588945, H82959, AF085949, AW204095, MAMDC4, LOC100505801, IRS1, ETV5, PLVAP, PDGFA, GNB1L, CDV3, BM678713, NBPF10, PHF3, ZMAT3, HBP1, YWHAZ, JPT2, IL23A, MCM2,
LRP10, ODF2, LOC100507237, AF318340, MFSD1, CD7, MRPL13, PARP10, IFIT3, CWF19L1, IGHV4-31, FAR2, MXRA7, BG251521, CISD1, AW070342, ZBTB16, AL050026, AA524123, NEIL3, AK096932, WDR43, SIRT2, AI122776, VCY1B,
TUBG2, CTNNBL1, UFC1, LRRC45, PHC3, CCT6A, AK025009, AI569997, MED27, AP5B1, 215137_AT, CDT1, FTH1, WLS, GPSM3, AK026701, NCLN, STXBP4, ZNF280B, HSPA1L, AL442096, SPOUT1, REG3G, FAM170B-AS1, ZNF875,
ANXA7, OXLD1, EIPR1, ZNF263, AKAP8, IPO5, AL360198, FRZB, SKIL, AW382006, NRG2, CDC42EP1, PTCSC1, GBE1, UCHL5, DCTN1, PTGER2, AA813859, SULT1A2, AW439817, EDRF1, AI679555, INTS13, BTG4, ABL2,
AW962705, HPF1, AK024901, SLC43A1, PGM3, NXF3, GHRLOS, DGKG, CDK13, OR2M4, JADE2, CSNK2A2, AW292872, AI056238, AF339768, AK074438, RFT1, BC042815, GCSHP5, LOC100131541, AL137371, BE669990, AI079543, 242101_AT, AA605090,
VAMP4, CBX7, MOGS, 238913_AT, APOA5, PSME3, DNAJC5, PPP2R5D, CTSO, MRPS5, 234954_AT, AL137590, NKIRAS1, SNX5, CCDC136, POLR3B, TAF10, AK023870, SYTL2, DENND5B, SRRM2, 216828_AT, CNNM3, NCBP3, RWDD2A,
MYLK2, RAB11A, KDM7A, FAABTP, LOC641515, DEMA1, PRRT2, ARHGAP11A, ANKRD35, UBE2N, BCORL1, AU146493, MROH7, AL831856, MCFD2, BG545582, NAGK, PPIG, LDLR, GBGT1, SLC2A11, BTG3, POM121C, DROSHA, BF433815,
LOC100507226, WDR46, CSRNP3, SAMD12, NDUFC2, LOC100506037, TMEM175, CREB3, CHCHD5, ZNF137P, LOC643623, LIPJ, TASOR, S100A7, PAIP2B, RHOA, FGFR2, U79301, VKORC1, LRPPRC, MCOLN1, AW975060, EPB41L4B, STRA13, FBXO42,
NUP37, NSDHL, 238299_AT, MIA3, BC004960, NR1D1, NOS3, HLA-DOB, ZNF688, DLGAP5, CADPS, SAP30, EBF1, AL831888, CD47, MBD3, FCRLA, DNM1, DCP2, AAK1, SETD4, ZNF394, TTPAL, 240000_AT, CTNNA2,
TRIM36, AA744843, AW242820, MGC12488, CEP57L1, ESR1, MAN2A1, BBLN, AW665538, GGA2, CLDN18, AATF, BRCA1, HMOX1, BPNT2, GOLGA8A, MPPE1, KCNQ4, PSME4, USP32, U2SURP, PCDHB18P, ZFAND3, 221205_AT, AK021614,
PPP2R5B, AK024581, ZNRF4, CALCA, FBRS, RAB2B, PAG1, SHFL, NFKBIZ, PDS5A, SLC38A7, AL707919, R95741, XYLT2, HNRNPL, RPS26, SNHG12, HNRNPH2, B4GALT3, BF674612, PLAC8, GPR135, AU146794, H1-10-AS1, AI652919,
USP31, 237902_AT, MYLK, PHC2, DMAC2L, LINC-PINT, LNPK, C12orf75, PNLIP, KHDC4, TRIO, NDUFA6, AI033097, AW295584, LINC01816, PIERCE2, MRPL38, DDX39A, NACC1, BC018004, MAK16, SCARNA17, GRINA, LINC00112, ANLN,
ATOSA, TECR, 240345_X_AT, H4C3, CENPM, DDX54, INO80E, AI655311, EIF4A2, NCSTN, SLX9, RBM39, BNIP2, MTRFR, TBL3, N29850, 221589_S_AT, ABHD8, TMEM255A, ALPP, GPR180, IRS2, LINC00663, AI692665, SRSF10,
NUSAP1, RECK, AF113683, BE673759, LOC100505971, LINC00957, CEP126, BRD3, BCLAF1, FNIP2, BE669609, CNTN2, C3orf38, AI148006, AF131853, PRSS16, VTI1A, ESCO2, ZSWIM8, ERLIN2, TMSB15B, TPRN, ITGB3, FSD1L, PLSCR2,
MAP6D1, AI569482, RPP40, SMC2, MAPKAPK5-AS1, ICAM1, KIAA0894, BE674844, AF087974, KIF1B, ABRACL, KLHDC4, SCFD2, RNF146, POLR2E, ODAPH, C1orf174, PTGDR, PRKCSH, AW137664, NUP93, NADK, AW243272, PIWIL1, AK024988,
SNX2, KAZN, LOC100128830, AW238287, RAD17, NAP1L1, CCNY, CD300LG, FUNDC1, SNRNP40, HSPBAP1, GADD45B, RNASE4, AK025670, CENPE, AA702930, NUFIP1, KPNA1, SLC25A13, EIF4EBP1, PPOX, ADH1B, CEP78, UBR4, PIP5K1A,
SPRED1, PFN1, TANK, AI801666, AL137428, LOC100510093, ENTR1, EIF2S2, RCE1, MAP3K5, SNRNP48, BC037794, SIL1, T87178, BC014369, SARNP, RASA3, CCT2, DDOST, AL050136, NCOA7, ZNF337, EIF2S3, KMT5A, WDR74,
CEP350, LOC440330, COX16, N4BP2L1, ZNF107, LMBRD1, CRP, ADCY7, LOC647323, LOC100271836, TNFSF12-TNFSF13, NVL, DGKD, U2AF2, TRAPPC2L, DUSP21, LRRC42, LINC01512, MRPL11, LINC02912, RNF170, AW249634, GALNT5, RNF180, NIBAN1,
ATF7IP, CBX3, BC035679, ABHD12B, RPH3AL, NCOR2, CEP76, FBXO32, FAIM, DPY30, RAVER1, R44974, ORMDL3, SRGAP2C, OTUD5, CERCAM, ARK2C, 1570588_AT, GABARAPL3, BF207870, SRI, 242027_AT, ELAVL4, NFYB, DNAJC5B,
TFAM, PIAS4, AI090764, FGF22, H2AC14, TMEM201, TRIM22, CDC25A, AK023907, AA721240, SMIM8, GALNT7, CD82, FAM76B, POLA2, AK000935, ST6GALNAC4, KIF14, ALDOB, ICOSLG, MXD4, AW296081, ATXN3, FBXO33, BG025779,
PPP1R14B, OR2J2, METAP2, 242147_AT, MAP3K20, COQ5, HNRNPA3, SERPINE2, YJU2, C1QTNF1, BBIP1, AK074440, CC2D1B, BC033513, LINC00319, TTC33, ZFTA, PCDHA1, F11R, BC008613, 208347_AT, AV648433, GNPTG, LENEP, BC043291,
TENT5A, LY96, SLC22A3, WWC1, TSPAN33, LOC100290036, WNT6, ANKRD37, SLC23A1, ZNF706, RUSF1, RNF141, FLI1, STYXL1, FTH1P5, NLRP14, BF224218, SIRT3, SP110, BC013779, ELOF1, DAPK2, 207779_AT, ANP32A, H3-3B,
DNAJC2, RNASE6, ECPAS, ZMYM2, FCGR2B, MBNL2, GK3, THUMPD3, RBM25, IL34, WDR73, SNORD89, PITPNM2, AF143882, TNFRSF17, SCNN1G, CD302, BC038746, ANO8, 222050_AT, SMPD1, ZBTB24, POLR3G, 244010_AT, SESN1,
SYNPO, B4GALT7, AI027761, LOC440434, SPC25, XPOT, GABRD, KNL1, IGHM, SLC35A4, ZFP42, AW139773, STAM2, GNG5, LOC100507194, KLF6, GTPBP1, DIAPH3, ARHGAP12, ATPSCKMT, UNC93B1, CSTPP1, SSBP1, APOL6, C9orf72,
BMERB1, DNAJC27, HDDC3, VSTM4, MRE11, AW204148, HNRNPD, WDR48, AA706790, UTP25, DUSP5, UBE2C, KRTAP4-3, CNOT6, SIDT1, EML6, BE670795, AK002041, LSAMP, NUMB, IFIT5, ILKAP, PTPRF, BTK, PIF1,
CLDN15, IL6R, LOC284801, GTF3C2, AV763520, CD86, TMPO-AS1, MCM3AP, EMC8, FAIM2, CHRND, NSD1, FARSA, AF085837, TMCO2, TMCC1, IBSP, NUCB2, SLC22A5, CFL1, GFPT1, CLIC6, TTC17, ALOX5, AK000806

Study: GDS3578
